Organism: Mus musculus (genes given as human orthologs)
Source: ChEA3 benchmark signatures
Content: genes that go up after a single transcription factor is knocked out, knocked down or overexpressed (GEO study)

Genes (143):
AARS1, ADM2, ADRB2, AHNAK, ALDH18A1, ALDH1L2, APBB2, ARL11, ARL14EP, ARPC5L, ASNS, ATF3, ATF4, ATF5, ATP8B4, CARS1, CCL2, CCL3, CCND2, CDKN1A, CEL, CFH, CHAC1, CIART, CLDN12,
CLEC5A, CMPK2, COX6A2, CPA1, CTRL, DDIT3, DGKG, DLEU2, DNAJA1, DNAJB1, DNAL1, DPEP2, DUS4L, DUSP1, DUSP18, DUSP4, DUSP7, EGR1, EGR2, EIF2S2, EIF4EBP1, EPRS1, ETV5, FOS, FOSB,
GARS1, GCNT2, GPR141, GPT2, GYPA, H1-3, HSPA1B, HSPA5, HSPA9, HSPB1, IARS1, IER2, IGF2BP3, IL6, INPP4B, ITGAD, JDP2, JUN, KCTD4, KLF4, LARS1, LYL1, MARS1, MIR142, MIR30E,
MIR505, MTHFD1L, MTHFD2, MTSS1, MX1, NARS1, NDRG1, NFKBIZ, NRP1, PCK2, PDHA1, PHGDH, PHLDA3, PIK3C2B, PIK3R6, PLCB4, PLK3, PPARG, PRRG4, PSAT1, PSPH, PVT1, PYCR1, RASSF8, REEP6,
RGS1, RHBDD1, RHOB, RPP38, RSAD2, SARS1, SCARNA13, SCCPDH, SEPTIN11, SESN2, SHMT2, SLC14A1, SLC16A14, SLC1A4, SLC38A2, SLC38A7, SLC6A9, SLC7A1, SLC7A3, SLC7A5, SNORA16A, SNORA19, SNORA28, SNORA31, SNORA44,
SNORA75, SNORD58B, SNORD87, SOAT2, SPIRE1, ST6GALNAC1, TAMALIN, TARS1, THRB, TNFRSF13C, TNFSF9, TRIB3, TSC22D3, VEGFA, XAF1, XPOT, YARS1, ZG16

Experiment: XBP1 KO MOUSE GSE52857 CREEDSID GENE 2765 UP
